Set: CPC005 PC3 6H-n6 -cyclopentyladenosine-10.0
Species: Homo sapiens
Database: Enrichr library LINCS L1000 Chem Pert
Set type: genes differentially expressed after treatment with a drug or compound
Resource: https://clue.io/

Up-regulated or higher (25):
PHKB, SLCO5A1, NOS3, CORO1A, APEH, CDC14A, SGCB, EID1, AGK, OGDH, AURKA, ZBTB35, EPAS1, ATP2C1, NRSN2, ALOX5AP, IL17RC, BMAL1, ARL6IP1, CDK16, EFCAB11, BCL6, EIF1AX, GMPPA, CYTH1

Down-regulated or lower (16):
ARHGAP32, ARHGAP33, ATP6V0E1, ATRAID, CLEC7A, CYP2A7, DDB1, DFFB, EIF5A, HBB, HGD, HSPH1, KAZN, MELK, P4HTM, SOX11
